Set: Screen Isoginkgetin Blocks Elongation GSE86857 6
Species: Homo sapiens
Database: Enrichr library RNAseq Automatic GEO Signatures Human
Study: GSE86857
Set type: genes differentially expressed between conditions of a GEO RNA-seq study

Up-regulated or higher (250):
PLS3, H3P6, IQGAP1, CTNNA1, RPL24, CDC42BPA, EZR, LIMCH1, ANXA1, SF3B1, GNAS, ASNS, AP2B1, RPS6, PHGDH, GDI2, MSN, CHCHD2, MTPN, SLC6A6, RAI14, CAST, MYL12B, ZFR, ROR2,
TIMP2, LUM, GOLGA4, ZNF827, CCT5, TUB, COL4A1, CNBP, KDELR2, MYH9, ATP1A1, PSAP, CD59, ETS2, NPM1, TAGLN2, FMC1-LUC7L2, TPM3, CLTA, FN1, ATP5PB, TUBA1B, TPI1, RPS6KA2, TPM2,
ARPC2, PIEZO2, EEF1G, TAX1BP1, FTH1, CHSY3, LAMA4, THBS1, FAT1, EEF1B2, CD44, TCP1, PSAT1, COL3A1, ATXN10, HDLBP, HSP90B1, TPM4, ADAM12, RPL11, CDKN2B, FBN1, TMSB10, EIF5A, LDHB,
SESN3, UQCRH, CLIC4, ACTN4, PTMA, SEMA3C, PRRT2, GLIPR1, MORF4L2, ALCAM, ACTN1, GARS1, RPL27, IL6ST, RPL30, ACTB, UBB, NPR3, FBLN1, PRDX1, EEF1A1, HLA-B, LPL, HSPD1, PPIB,
TGFBI, UBC, ACLY, NOLC1, SLC38A1, NQO1, MTDH, YWHAZ, PPP1CB, MCAM, DSTN, YWHAQ, DDX21, COL5A1, SPINK6, ZNF469, ZBTB38, SERPINE2, SDC2, PXDN, EPRS1, NPNT, SRP14, EIF4H, RP11-641D5.1,
ARMCX2, ENAH, EIF3C, MARCKS, ITGAV, PCLO, NUCKS1, ENO1, BASP1, AKAP12, ARPP19, GAPDH, TUBB, LASP1, ITGA6, H1-3, IGFBP7, FSTL1, MTRNR2L11, XRCC5, PEG10, LAMB1, P4HB, XRCC6, RPL19,
GOLPH3, GNB1, RSL24D1, DSG2, C8orf33, YBX1, RHOA, STC2, ARHGAP21, WDR1, EPHA7, NPIPA1, MYOCD, ITGB1, NIPBL, GJA1, FLNC, TMSB4X, YWHAB, ZFP91, ANXA5, RPL39, SLC7A11, H1-5, GALNT1,
HSP90AA1, CALR, ANOS1, TXN, H3C4, ARF1, DPYSL3, PALLD, ROBO1, KIF5B, ITGA11, TKT, MTRNR2L12, PRUNE2, CALD1, SBDS, EIF2S2, LRRC59, GNG12, RPL29, PTP4A2, CTNNB1, COL4A2, TARS1, MAP1B,
RPL35, ST13, LAMP1, TMOD3, STMN1, NFE2L1, HIF1A, KRT17, MYO10, CERS6, B4GALT1, NUCLEOLIN, CSDE1, STOM, TLN1, FLNA, CAPZB, CAPZA1, CCPG1, ACKR3, IDH1, L1CAM, ARL6IP1, LOX, ANXA2,
LGALS1, ANKRD11, CENPF, CDH2, CAV1, TES, CAPN2, SPOCK1, H1-2, WNT5A, RP11-887P2.3, APP, VIM, PRKAR1A, ACTG1, CSRP1, CFL1, CANX, TPM1, YWHAE, EDIL3, SPTBN1, CUL4B, MYL9, CDKN2A

Down-regulated or lower (250):
A2ML1, ABCC2, AC010970.2, ADCY9, ADGRF3, AKAP13, AL928654.7, AP004289.1, ARRDC1, ARSD, ATOH7, AUP1, AURKAP1, B3GALT4, B3GNT7, BEST1, BMP5, BNIP3P25, BRD7P4, C15orf40, C19orf48P, CCDC92B, CCNL1, CDC5L, CDH10,
CFAP54, CH17-270A2.2, CHD7, CLDND2, CLK3, COX7C, CPA4, CSAD, CSKMT, CTB-60B18.10, CTC1, CTD-2006C1.13, CTF1, CYP11A1, DAG1, DBP, DDX39B, DGCR8, DKC1, DNAI7, DNAJB12, DND1P1, EIF4A1, EIF4A2, EML2,
ERBB3, FASTKD4, FBXL22, FLT1, FSD2, GABRE, GAREM2, GDF7, GDF9, GLRX5, GNG7, GNL3, GPRC5A, GRAMD4P3, GUCY2EP, GUSBP3, H2AC10P, H2AC6, H2AC8, H2BC15, H2BC20P, H2BC4, H2BC5, H2BC9, H3C14,
H3C15, H3C8, H4C14, H4C2, H4C5, H4C8, H4C9, HERC2P3, HINT3, HMCN2, HNRNPA3P6, HNRNPRP1, HNRNPUP1, HOXB13, HSPA8, ID3, INPP5D, ITGB1BP2, JAM3, KAT7, KLRC2, KLRC4-KLRK1, KLRK1, LAMA1, LMOD3,
LMTK1, LRRC26, LRRC37A, LRRK1, MAB21L2, MAP1LC3B, MIA2, MICA, MOV10, MPZL2, MST1R, MT-ND5, MT-ND6, MTND1P23, NAV3, NBPF9, NEUROD2, NFKBIA, NKTR, NOP53, NOP56, NPIPA8, NPM1P14, NSMF, NUCLEOLINP1,
NUTM2HP, ODF2L, PDCD11, PFAS, PHB2, PITX3, PLCB2, PMS2P2, POLR2H, POLR2J3, PPM1N, PRRG3, PRRT1, PRSS12, PSMD10P1, PTCH2, PTGDR2, RABGGTB, RACK1, RANBP1, RASEF, RBMX, RFC4, RGS16, RIMKLB,
RMND5B, RP1-76C18.1, RP11-101O6.2, RP11-110J1.2, RP11-1280N14.3, RP11-217O12.1, RP11-291L22.9, RP11-423H2.1, RP11-474G23.1, RP11-47I22.4, RP11-480G7.2, RP11-488L18.4, RP11-677M14.6, RP11-77K12.1, RP13-1032I1.10, RP3-403A15.5, RPL10, RPL13, RPL13A, RPL17, RPL18A, RPL21, RPL22L1, RPL23, RPL23A,
RPL27A, RPL3, RPL32, RPL4, RPL5, RPL7A, RPLP2, RPS11, RPS13, RPS18, RPS2, RPS20, RPS3A, RPS8, RPSA, RYR2, SBK1, SCYL3, SEMA4A, SFT2D3, SGK1, SHF, SHOX, SIAE, SLC12A3,
SLC2A4, SLC35G6, SLC4A1, SLC60A2P1, SMG1P1, SNHG32, SNHG33, SNX31, SPMIP8, SPPL2B, SRP54-AS1, SSBP2, SUPT5H, SYT14, TAF1D, TBC1D3I, TBX3, TBX6, TGIF1, TICRR, TM4SF1, TMC5, TMEM107, TMEM138, TMEM214,
TMEM238, TPRG1, TPT1, TRMT5, TSPAN8, TTC19, TTI2, UNC13A, UPK3BL1, USP4, USP8, VMP1, VPS13D, WDPCP, WDR6, XXBAC-BPG246D15.9, YIPF4, ZBTB25, ZFR2, ZNF26, ZNF333, ZNF439, ZNF638, ZNF740, ZNG1E
